Organism: Homo sapiens
Source: ChEA3 benchmark signatures
Content: genes that go up after a single transcription factor is knocked out, knocked down or overexpressed (GEO study)

Genes (217):
MT-CO1, ARHGAP29, SEPTIN7, PHLDB2, CD59, PXDN, MED13, ZNF638, IFI16, MT-ND5, AGRN, TRIML2, DEK, MRC2, PDGFRA, POLR2A, FOSL1, SMC2, KIF23, HNRNPA2B1, LGALS3BP, PPIAP22, ANLN, GRN, RECQL,
DYNC1H1, TM4SF1, ABL2, CCDC14, VIM, ANKRD28, EFR3A, MCL1, TTYH3, SMC1A, IER2, CNN3, MT-ND4, SLC20A1, MSN, CLIC4, RPL41, CDC50A, CALR, NUCKS1, DERL1, SEPTIN10, HSP90B1, ADAM9, COL6A3,
ALCAM, ETV4, APLP2, TMSB4X, ANXA2, KLF10, SLC12A7, FLNA, DST, SRRM2, HAPLN1, FAM111B, SEC61A1, FAT1, TMBIM6, MYC, TENM3, ACTB, L1CAM, ADAM10, EIF4B, ATRX, HUWE1, TUBB2A, TOP2A,
CHD4, CCN2, SYNE2, ETS1, TPR, ACTN1, IGF1R, INHBA, HSPA5, ZBTB38, UBA1, PJA2, TBC1D23, RPN2, RNF213, ITGB5, IGF2R, SPTBN1, NASP, ADAMTS6, PARP14, CENPE, MT-ND6, FRMD6, DNAJC13,
MYH9, GLG1, COL12A1, LOXL4, TUBA1A, MMP2, PMEPA1, USP34, CKAP2L, SPARC, BLOC1S6, CANX, HNRNPH1, CLTC, ITGAV, ZC3H11A, HPS4, AHNAK, HNRNPR, TPM1, ASPM, TGFBI, THBS1, CLOCK, LMNB1,
MT-ND4L, FN1, MYLK, TAOK1, MT-ND1, SP3, FOSL2, ENAH, GOLGB1, IQGAP1, PLXNB2, TENM2, VPS13C, LGALS1, GALNT18, ERRFI1, CTNNB1, CD109, NOL3, GPC1, MACF1, HNRNPA1, MKI67, IL6ST, SYNE1,
CENPF, APP, KIF5B, SUPV3L1, BIRC3, EGR1, ITGA3, P4HB, SERPINH1, SMC4, SOX9, NUMA1, ATP1A1, DHRS2, CALU, MTUS1, HNRNPU, MAT2A, NNT, CALM2, AMIGO2, PLEC, EDIL3, TRIO, CTSB,
EIF1, SON, COL1A1, TNNT1, UTRN, VCL, GANAB, BRD2, TMEM123, KIF11, DDX5, ARHGAP11A, RRBP1, LAMB3, HNRNPAB, PRKAR1A, LAMC1, TM9SF3, TTC3, NIPBL, FUS, DAG1, FURIN, ATAD2, PDIA3,
KRT18, CD63, TNRC18, ITGB1, ECT2, RAD21, ANXA1, TLN1, HSPB1, BHLHE40, ERBIN, FHL2, SFPQ, CBX5, MMP14, VMP1, COL6A2

Experiment: MYC OE U2OS HUMAN GSE59819 RNASEQ UP
